Gene list: PDCD10
Species: Homo sapiens
Database: Harmonizome dataset LINCS L1000 CMAP CRISPR Knockout Consensus Signatures
Description: programmed cell death 10. This gene encodes an evolutionarily conserved protein associated with cell apoptosis. The protein interacts with the serine/threonine protein kinase MST4 to modulate the extracellular signal-regulated kinase (ERK) pathway. It also interacts with and is phosphoryated by serine/threonine kinase 25, and is thought to function in a signaling pathway essential for vascular developent. Mutations in this gene are one cause of cerebral cavernous malformations, which are vascular malformations that cause seizures and cerebral hemorrhages. Multiple alternatively spliced variants, encoding the same protein, have been identified. [provided by RefSeq, Jul 2008] (NCBI Entrez Gene Database, 11235)
Link: https://ncbi.nlm.nih.gov/gene/11235
Set type: gene perturbation
Association: gene-gene associations by differential expression of gene A following perturbation of gene B
Measurement: gene expression by L1000 assay

Increased expression (250):
FOSB, RPS4Y1, ATF3, JCHAIN, IL7R, FABP4, STK10, OLFM4, CD40, EPHB2, SFRP1, CHAC1, SCGB1D2, IGF2BP3, DUSP1, BIRC3, IKBKE, CNTN1, NR4A1, EIF1AY, ARPP19, OGFRL1, SRC, SRD5A1, GJA1,
EGR1, ADH1B, ANXA3, CYP1B1, GABRP, KRT81, MMP9, PLCB4, ATP2B1, IVNS1ABP, PCNA, KRT17, STAM, DDX42, WSB1, DMBT1, PLIN1, PFKFB3, EZR, DUSP5, EXT1, ARNT2, ADIPOQ, SPARCL1, HLA-DQA1,
COL15A1, FOS, VTCN1, HSPA6, IL6, KCNJ2, PLXNA2, P2RX5, TSC22D1, PTBP2, KLF2, ACKR3, CRABP1, CCL19, VASP, RPS6KA5, RHOBTB3, CXCL13, PLEKHM1, KDM5D, TFPI2, ATP1A2, RB1, PPM1B, CEBPB,
MXRA8, MYBPC2, RANBP2, FMO2, PAPSS1, GSTO1, ETS1, CD36, ROBO1, FOXF2, TSC22D3, IL18, GLUL, IER5, KLF6, FRS2, SYNM, TTN, RELN, NR4A2, TRPA1, SLC12A2, CITED2, NIBAN1, VWF,
CEP170, HMGCS1, ORC1, LYRM4, MYOC, DEPTOR, CNN3, GAS7, TYMP, NBL1, HMGB2, REG1A, ZBTB35, GEM, ADI1, UPP1, MOCOS, PIGR, PLK2, VNN1, HSPH1, SIK1, ADAM9, CD48, MFAP4,
SOX9, APOA1, YEATS4, TWIST1, AREG, TES, THBS1, ERAP2, PEG10, PLEKHA5, SERPINE2, TFRC, RAD23B, THAP9-AS1, ADAMTS1, FADS3, ALDH3A1, DSP, RGS16, SNAI2, PANK2, RRAD, SOD3, FABP6, ARHGEF2,
GPR20, PELI1, MGLL, HDAC9, PTP4A1, PEA15, ADM, MARCKS, DEPP1, CRISP3, PTP4A3, ZNF232, DDX3Y, TGFBI, KRT14, GLA, GPRC5B, COL6A2, CCT6A, APOBEC3B, CAV1, GBP1, GLS, GRB10, RTCA,
CCNA2, MMP12, ST3GAL1, RRBP1, NXN, TMPRSS4, PAX6, NAV2, GNG11, LEP, CXCL10, C1QA, MYBPC1, RGS20, YAP1, PAX5, KLF9, RIN3, SERPING1, MARCHF6, TAGLN2, ADSS2, EFNB2, IL1R2, LY75,
TICAM1, FGF2, ERBIN, ZNF331, TRIB2, DYNC1LI2, PIK3C2A, PALLD, PLEK2, BEX4, FZD2, MAB21L1, LYPLA1, HSPB8, KYNU, REG1B, MFAP2, AP2B1, LTF, MYOF, FOXF1, INHBB, REG3A, PITX1, ACKR1,
USP9Y, GPATCH8, RHOB, ZNF91, TTLL12, PLA2G2A, CTNNAL1, H1-2, PAICS, KLHL24, JUNB, COMMD3, G0S2, RIOK3, SERPINB1, DDR2, CTBP2, CIDEA, MCOLN1, RBM3, MEST, PDE2A, CRYAB, MUC2, PRKAR2B

Decreased expression (250):
XIC, AQP3, QPCT, NUSAP1, PCCB, HOPX, XPO7, SORL1, GNAS, EMX2, S100A8, RNF128, MNAT1, SERPINI1, CXCL14, HSD17B11, PCP4, SMC1A, TMSB15A, ST6GAL1, SYT17, HMGB3, SCNN1A, AGT, CEACAM5,
IDH2, ABAT, TXNDC9, IMPA2, PAK1, TCTA, FBP1, RNASE2, SLC1A1, DIPK1A, CEBPA, KCNJ15, SYT1, SELENOP, CEP15, THBS2, AMACR, CLDN10, PRKCA, MS4A6A, CACNA1D, BGN, SLCO4C1, OAS1, SEMA5A,
PITX3, NCAM1, GLDC, PLPPR1, KCNJ16, FLRT3, SPARC, FERMT1, CERS2, CLEC11A, TLCD3A, KCNE4, ASPN, CRYBG1, WT1, SLC47A1, RIMBP2, HGF, TM7SF2, S100A4, SUCLG2, PRUNE2, TNNT1, TMEM176B, RAMP1,
PGM3, XYLT1, PCSK1N, TENT5A, DHRS2, ARHGAP6, PAN2, RADX, LAMP5, MAGED1, NFKBIE, PLK1, NME4, MSLN, ABCG1, SCD, NDRG1, ADIRF, SQOR, WWTR1, TNFAIP3, SLC2A10, DAPK1, SHROOM2, SLC15A2,
MMP16, SLC27A2, FASN, BHLHE41, VCAN, VSNL1, MAGEH1, CA2, MSRB1, PIP4K2B, MX2, AKAP7, DCXR, TMEM100, FGFR4, MCUB, YTHDF1, CPVL, SLC35A5, KIF2C, POLE2, FCGR2A, MAN1C1, TSPAN7, IFIT1,
IFITM1, OLIG2, RNASET2, ALDH3A2, TMEM45A, FAR2, F13A1, TRHDE, ZBED8, CD302, FKBP14, PNMA2, CAMK2N1, PTPRE, PDCD4, ZBTB1, FLNB, CANT1, GLB1L2, PSD3, DDX11, TGFA, KLF10, OAS3, STXBP1,
SPRR1B, BBOX1, BLNK, RFC5, GRAMD1C, ALDOC, GLT8D1, CLCA2, NAP1L3, RLIG1, RBPJ, ERMP1, S100P, ABHD6, POLR2L, UBR7, CD200, C1QTNF3, BAMBI, SIAH2, CX3CR1, ELANE, FAXDC2, CASP10, PTPRD,
COG2, TCF4, IRAK1, TMT1A, PLCL1, ZNF589, RCAN1, ITM2C, PLAU, ALOX15B, PLSCR4, HECTD4, MATN2, STK32B, BNIP3, ANXA9, GAA, UST, TOX3, TSPAN1, RND2, PDHB, FAM111A, MS4A3, ACAT1,
CBFB, FAM169A, MYO5C, ABHD10, NKX2-2, CDH6, PDGFC, DIO1, TIMP3, ORAI3, TENM1, SLC6A8, CBR3, GNA14, SERPINB6, UGDH, MAGI2, SLC18A2, MST1, ENTPD3, GSTP1, SLC44A4, DPYSL2, SCRG1, TWSG1,
ADORA3, COX5B, PAH, PIGP, KCTD5, PTN, L3MBTL1, ALAD, WWC2, EGLN3, SGPP1, GAP43, MINPP1, DAB2, ZNF512B, HS2ST1, GSS, MFAP5, CALB1, PPIC, ELK3, QPRT, PIN1, MPP1, ALDH8A1
